Por KO mouse GSE4262 sample 788
Mus musculus, Enrichr library Gene Perturbations from GEO

Study: GSE4262
Set type: genes differentially expressed after knockdown, knockout, mutation or overexpression of the named gene
Resource: http://www.ncbi.nlm.nih.gov/geo/

Up-regulated or higher (340):
1200015M12Rik, 1810065E05Rik, Abcg2, Abhd1, Acot10, Acot9, Acta2, Actg2, Adam9, Adamtsl5, Add3, Adh5, Adipoq, Adtrp, Dao, Apobec3, Apoe, Arf5, Arhgef1, Arrb1, Arrdc4, Atf5, Atf6, Baat, Bag6,
Bex1, Bid, Bloc1s1, Bmp2, Brap, Btd, Bub1b, Ca12, Ca3, Cables1, Cacnb3, Cald1, Capg, Capn1, Casp1, Casp4, Cast, Cat, Ccdc198, Ccl28, Ccser2, Cd177, Cd2ap, Cd302, Cd3g,
Cd48, Cd52, Cd79a, Cd79b, Cd9, Cdkn1c, Cdkn2b, Cdkn2d, Cdo1, Cdx1, Ces2a, Ces2c, Chchd7, Chgb, CLCA4, Clk1, Cln5, Cnn1, Cnn2, Col3a1, Col4a2, Commd7, Coro1a, Cox18, Coxfa4,
Cpne2, Crot, Crym, Csrp1, Cst6, Cubn, Cxcl13, Cxcl16, Cxcl9, Cyba, Cpn1, Cyp2c55, Cyp2c68, Cyp2j6, Cyp3a25, Cyp4f16, Cytip, D030029J20Rik, D030056L22Rik, Dbp, Dcaf12, Dio1, Dmpk, Dnase1l1, Dynlt1a,
E430024C06RIK, Edn2, Edn3, Efr3a, Ehf, Elovl5, Erdr1x, Ereg, Erp29, Esrra, Exosc9, Fa2h, Fads2, Fam13b, Fbp1, Fbxl3, Fcgrt, Fgfbp1, Fgl2, Flna, Frg1, G6pc1, Gas5, Gas6, Gask1b,
Gcg, Ghr, Gja1, Glo1, Glrx, Glul, Gm10269, GM3601, Gm4354, Gm6402, Gm7536, Gpa33, Gt(ROSA)26Sor, Gzmb, H2-T11-ps, H2bc13, H2bc4, Hes6, Hmgcs2, Hnf4g, Hnrnpd, Hoxb6, Hsd3b3, Hsd3b6, Hspb1,
Htatip2, Ifitm3, Igfbp4, Igh-VJ558, Igkc, Igkv8-30, Immp1l, Ino80c, Irak4, Irf2, Irgm2, Itgae, Itgb2, Kcne3, Kctd10, Klhl10, Klhl2, Kpna2, Krt12, Krt7, Lamb3, Lap3, Leprot, Lgals1, Lgmn,
LOC381765, Lyz2, Man2b2, Maoa, Mcm6, Med11, Meltf, Mettl5, Mfge8, Mix23, Mlh1, Mndal, Mov10, Msn, Mterf3, Mthfsl, Myb, Myh11, Myl9, Mylk, Nae1, Nbea, Nbeal2, Nbr1, Nedd4,
Nenf, Nfkbiz, Niban1, Nr1h4, Nts, Ogn, Osgep, Osr2, Ostf1, Paics, Papolg, Pcnx3, Pdlim3, Pglyrp1, Phax, Pik3ap1, Pklr, Plagl1, Plgrkt, Plin4, Plpbp, Pmvk, Pnp2, Polr2b, Rbp4,
Postn, Ppp1r14a, Ppp4r2, Prkch, Prnp, Prss23, Prss30, Psat1, Ptpn22, Ptprd, Pyy, Qdpr, Rab24, Rab3ip, Rabggtb, Rad21, Rad23b, Rassf3, Rbl2, Rbmxl1, Rbpms, Rcan1, Rcn2, Reg3a, Rere,
Rgs1, Rgs2, Rgs5, Rin2, Rmnd5a, Rock2, Rp2, Rps4l, Rras, Rrp7a, Rtkn, S100g, Saa1, Saa2, Sacm1l, Scd2, Scpep1, Sectm1b, Selenbp1, Sephs2, Serpina1a, Serping1, Sesn1, Sgms1, Sh3bgrl2,
Siral2, Slc10a2, Slc13a1, Slc15a4, Slc25a36, Slc25a4, Slc2a5, Slc35f5, Slc38a2, Slc40a1, Slc44a4, Slc5a8, Slc60a1, Slc6a14, Slc6a20a, Slc6a20b, Slc9d1, Smap2, Smim10l1, Smpdl3a, Smtn, Snrpg, Snx2, Sparcl1, Stard3nl,
Stk16, Stk25, Supt4b, Swap70, Tada1, Tagln, Tbce, Tbk1, Tcea3, Tfpi, Tgfb1, Tgtp1, Tkfc, Tm4sf20, Tmem184c, Tmem87a, Tnfrsf17, Tnfsf13b, Tpm2, Trgv3, Trmt10b, Trmt1l, Trmt44, Tst, Ttc36,
Txnip, Uap1, Ubd, Ube2d1, Uchl3, Ugt2b5, Usp12, Uxt, Vim, Vps26c, Zbed4, Zc3h12a, Zdhhc9, Zfp68, Znrd2

Down-regulated or lower (260):
Noct, Azin1, Ifi27l2b, Cs, Gzmk, Alas2, Magea6, Npas2, Bhlhe40, Phlda1, Acsf2, Mmp15, Cldn4, Mbl2, Slc47a1, Tgfb3, Entpd7, Tmco6, Cd24a, Ddit4, Iah1, Trpc5, Mdh2, Tmprss4, Por,
Adm, Abcd1, Cyp2d26, U90926, Nt5e, Ada, Actg1, Duoxa2, St3gal1, Saa4, Nudt5, Slfn4, Myo5b, Ldha, Dstn, Ampd3, Trim30a, Ctse, Ppp1r15a, Slc15a2, Zfp109, Slc28a2, Aldh1l1, Tmc4, Plce1,
Lgals2, Eepd1, Cxcl2, Prxl2a, Cyp3a11, Gsta4, Cyp4b1, Ccr1l1, Gpx3, Ubc, Ly6d, 2810043O03Rik, Gm15270, Aldh1a7, Cd300lf, Treh, Fabp6, Plpp3, Ramp3, Reg4, Lpcat3, Prl2a1, Mt2, Rbp7, Spns2,
Pla2g6, Odc1, Slc25a45, Ugt2a3, Cd55, Cox7a1, Fos, Dusp6, Smad6, Ets2, Mogat2, Neat1, Cd34, Dnase1, Apoc2, Sco2, Nxf2, Hck, Midn, BC003883, Aqp5, Fmo1, Flvcr2, Ptpre, Bco2,
Ckb, Sec14l2, Fhl2, Acadl, Ly6m, Ifi44, Lct, Adgre1, Il18, Lce1b, Insig2, Cst5, Ccdc127, Kdelr3, Sidt2, Aadac, Eeig1, Spink4, Sec22b, Robo3, Gm13999, Gda, Gstk1, Apln, Cyp1a1,
Gpcpd1, Tspan6, Gpx2, Bst1, Fosb, Fam3b, Fabp1, Fhdc1, Apoc3, Klf15, Trh, C79242, Sucnr1, Aldh4a1, Ptrh1, Slc2a2, Basp1, Rmdn3, Cyp2b10, Aqp8, Fam151a, Me1, Sfn, Tm4sf4, Sprr1a,
Hif1a, Pcsk2, Arg2, Ifrd1, Marcksl1, Tcim, Tdp2, Aco2, H2ac23, Hp, Oasl2, Tex12, Pgm1, Apol9b, Slc26a5, Trim15, Slc16a3, Gstm3, Abhd3, Isg15, Smox, Srrm3, Avil, Cycs, Anxa4,
Rec8, Dnpep, Acaa1b, Gpt, Slc7a8, Il20, Acot12, Chordc1, Gml2, Inhbe, Plk3, Sec24d, Kctd12, Abhd2, Ptgr1, Muc17, Cxcr2, Creb3l2, Ddx60, Fhit, Errfi1, Retnlb, Clic4, Rab30, Slc8a3,
Lgals6, Fbln1, Med14, Rab5c, Slc7a12, Kdelr1, Enpp3, Gip, Tmem263, Cox6b2, Rdh9, Tiparp, Ehd4, Klk1, Chchd3, Usp18, Pfkfb3, Slc5a4b, Myot, Ms4a2, Slc27a4, Alox5ap, Nmnat1, Nxph1, Fam53a,
Asprv1, Adh1, BC016579, Apob, R74862, Gclc, Vmn1r42, Apobec1, Gsta1, Mc2r, Slc6a17, Rsad2, Scamp5, Rhod, Cdx2, Akr1b7, Oasl1, Acta1, 4930483J18Rik, St3gal4, Hbegf, Jkampl, Npl, Cntnap4, Mapkbp1,
Or5p57, Creb3l3, Apoa4, Pax8, Pnliprp2, Asah2, Itln1, Casp6, Gata6, Oas3
